# RASGEF1B

Organism: Homo sapiens
Source: Harmonizome dataset LINCS L1000 CMAP CRISPR Knockout Consensus Signatures
Set type: gene perturbation
Association: gene-gene associations by differential expression of gene A following perturbation of gene B
Measurement: gene expression by L1000 assay

RasGEF domain family member 1B (NCBI Entrez Gene Database, 153020)

Increased expression (249):
TGM2 NFATC3 MLPH PLXNB2 NIBAN1 TNS1 DHCR24 RERE TARP ACSL1 LPCAT1 NKG7 PAK1 KLK2 ACADVL ARID1A KRT18 NXN SKIC2 AKR7A2 SFTPA2 CCL5 UBR4 EIF3B TIMP1
ITGAM HMGCS1 PYGL AGRN CROCCP2 DEGS1 KLK3 CRISPLD2 TRIB3 COCH ZBTB18 FCGR3B PGGHG SMG7 TPSAB1 MNDA RXRA PILRB AGR2 DNAJA3 RBCK1 SIDT2 KAZN ESYT1 SOCS1
CDK5RAP3 GABBR1 SVIL GTF3C1 LGALS3BP BCAT2 FASN KCTD14 EIF2AK2 MSMB PLCB3 CCL4 NUMA1 TBL1X MRPS2 NVL TNFAIP2 S100A8 MX2 RNPEP ACP3 PRF1 MAZ PRPF8 PIEZO1
KHSRP SRRM2 RNF144A TIMM17B OS9 NOTCH2 RAB5B CSGALNACT1 NEFH MAGED1 ALOX5 CXCR2 BST2 SFTPB CNPY3 TGFB1 IL2RB TMC5 APMAP IFITM1 RRBP1 NBEA TENT4A PDZK1IP1 NFE2L3
PRSS8 RABEP2 MLEC CS TM7SF2 PGC SEC16A CDC42EP3 CFB SLC35E2B P3H2 NACC2 MCCC2 FAAH ABCC3 RAPSN DGS2 CHKB ACACA SLC7A8 PIK3CD CLSTN1 IQCE CUL7 NPIPA1
ACTN4 NELL2 APLP2 PKD1P1 VEGFA CIZ1 ARG2 SPEN NCOR2 KANK2 AKAP8 DGKD SLC4A2 RNF167 MARCHF8 COL9A2 TJP2 HYOU1 LMNB2 ADARB1 CASP10 S100A11 NKX3-1 TPCN1 CDC42BPB
SLC5A6 SELENBP1 PAN2 REPIN1 PER3 DLG5 HUWE1 MGRN1 CTSH SLC2A6 SOAT1 SPG7 MAP3K6 EXOC7 AFF1 GUSB NPC1 SMARCA4 COPZ1 TLN1 COL4A5 IRAK1 WDTC1 BAZ1B GATA2
FGR FBP1 PTGS2 ABL1 TBCD SLC38A10 SEMA3C AZGP1 RRM2 ZSWIM8 CLIP2 MYO1F MINK1 ABCC10 CEBPA WDR6 DDAH1 ALOX5AP MIOS WDR13 TRIM28 SMARCC2 MX1 SOCS2 FCER1G
BAHCC1 PACSIN2 XCL1 PTBP1 CEACAM6 IDH1 HDAC4 CDC25B TRRAP CALCOCO1 PKP4 FADS1 KIF18B TRIO ZMIZ1 RPRD2 PLXNA1 B4GALT5 DGCR8 SUPT16H ADAR ZNF692 EFHD2 TACC2 FCER2
RNF40 LUC7L3 BANK1 DROSHA FCGR2B MGAM ALOX15B LYZ DENND2B MKRN1 HNRNPUL1 IDH3B DMXL2 LCN2 XPO7 CEP15 ESPL1 TUG1 ADGRF5 SMS ITGA3 ADD1 CTDNEP1 NOP56

Decreased expression (250):
MAP7, AKR1C3, TMEM47, ID3, HERPUD1, SSBP2, SERPINB5, CHAC1, CD59, CA2, SELENOT, HSD17B2, SCRG1, RSL24D1, SCGB1D2, CKS2, GNAI1, SPINK2, DOK5, SCGB2A1, PERP, ADM, CLEC2B, LOX, F2RL1,
BTG3, MFAP5, FCGBP, CA12, SPINK4, HPRT1, ADH1B, RBM34, ITM2A, EMP1, CXADR, CHEK2, BAALC, ISG20, DNAJB9, PDCD10, NDN, GGH, RGCC, CXCL14, PITX3, ARPP19, SPINK1, PLP1, CD52,
ITGA6, H1-2, ABCA8, AK4, CLCA4, SLC38A2, PELI1, PTP4A1, HSPA2, MUC2, HIGD1A, YIPF5, COPS2, RCN2, FABP7, TAC1, BEX4, NPR3, CD200, CLCA1, GPM6B, RCAN1, THBS1, SRPX2, KLF6,
SERPINA3, LGALS4, TXNL1, SWAP70, GABRP, GLIPR1, ARMCX3, DSG3, SCGB2A2, ACKR3, PHYH, UGT2B17, ZG16, STMN2, BAX, TPD52L1, ADIRF, CAPZA2, ADAM28, HTRA1, AKR1C2, KHDRBS3, SGPP1, AZIN1, UGT2B28,
CRK, ABLIM1, LXN, TRAM1, AKR1B10, NRCAM, PEG3, SST, LMO2, PLIN3, NDUFB5, BMP6, MRPL13, DDX21, SFRP4, MBD2, SLC17A5, AREG, COX5A, MAFF, LAMTOR3, MAL, GSTO1, ATP5F1C, HOPX,
ATP1B3, AKIRIN1, CHMP2B, TOX, AKR1C1, PDE4B, DUSP1, MAP2K6, RAB1A, FABP1, ZNF91, PCK1, ARL6IP5, MEN1, GMFG, KDSR, HMGCS2, ACYP2, TPRKB, SKP1, FABP4, PMP2, CRYZ, EAPP, PRRG1,
CRYAB, ATP6V1C1, FDX1, KRT20, CXCL12, EIF2S3, MAPK6, LEFTY1, SLC38A1, NSA2, JAM2, SCG5, EMX2, NCK1, ANGPT1, CGRRF1, DEFA5, ANXA1, SLC26A3, DEPTOR, MFAP3L, ENY2, CNIH1, PCSK1, FAM162A,
ATP6V1G1, CLIC5, MEX3C, STX7, MAP1LC3B, SKAP2, COMMD10, STK17A, FZD6, SH3BGR, TXNDC9, HPGDS, MSX1, TSPAN6, TFRC, NNMT, TDP2, RPS5, RGS4, MRPL19, SLN, SPRR3, ABCB1, LYPLA1, TMEM70,
MPZL2, RMDN1, MAN1A1, SGK1, TXN, CLDND1, PLSCR4, LMBRD1, INHBA, RAP1B, RPL26L1, RBM3, CYTL1, UGT2B15, EIF3H, CREM, MRPL18, SLC7A11, CYB5R4, AP1S1, RPS27L, RPL14, CAMLG, WASHC4, RMND1,
HSBP1, ARL6IP1, PPA1, ATF3, EBAG9, SERPINA6, ZMAT3, UGT2A3, RAB21, GMDS, DMAC2L, CFAP20, KLF10, VPS4B, CEMIP, RPS14P3, EVI2A, TMEM14A, EN1, CRIPT, TOB1, SLC35G2, PRKCQ, CFH, HSP90AA1

Link: https://ncbi.nlm.nih.gov/gene/153020
